# CPC013 VCAP 24H-BRD-K69569876-10.0

Organism: Homo sapiens
Source: Enrichr library LINCS L1000 Chem Pert
Set type: genes differentially expressed after treatment with a drug or compound
Resource: https://clue.io/

Up-regulated or higher (64):
CCDC144A CASKIN2 COLGALT2 CA9 HESX1 BAZ2A GYS1 GBE1 BLOC1S1 IFI44L GNAQ CRB1 ATP5PD CXCR1 TMEM267 GCAT CLPP CEP85 CMPK1 COG7 PPP2R5D CALM1 AKAP13 CDK6 ESR1
IKBKB PLS1 H4C4 HACD3 ADGRB3 ALDH6A1 ANAPC5 BTC GRIN1 ECEL1 CXCR4 CDK10 HIF1A MTMR7 CACNB2 EIF4E2 DTL CENPN AKIRIN2-AS1 CCND2 SCP2 KYAT3 ARHGAP25 AIMP2 CASP6
BUB1 HEMK1 CNOT8 PAK4 BLNK FADS3 ATXN7L1 CETN3 BTK INPP4B ATN1 AURKA CCL5 HRH3

Down-regulated or lower (75):
- ACLY (ATP citrate lyase)
- ADK (adenosine kinase)
- ANKRA2 (ankyrin repeat family A member 2)
- APMAP (adipocyte plasma membrane associated protein)
- ARHGEF18 (Rho/Rac guanine nucleotide exchange factor 18)
- ATAD2 (ATPase family AAA domain containing 2)
- ATF1 (activating transcription factor 1)
- BNIP3 (BCL2 interacting protein 3)
- BTD (biotinidase)
- CALU (calumenin)
- CDC14B (cell division cycle 14B)
- COQ6 (coenzyme Q6, monooxygenase)
- CRK (CRK proto-oncogene, adaptor protein)
- CRTAP (cartilage associated protein)
- CTTN (cortactin)
- CUL9 (cullin 9)
- CYCS (cytochrome c, somatic)
- DPT (dermatopontin)
- ELOVL6 (ELOVL fatty acid elongase 6)
- ENPP1 (ectonucleotide pyrophosphatase/phosphodiesterase 1)
- EYA2 (EYA transcriptional coactivator and phosphatase 2)
- EZH2 (enhancer of zeste 2 polycomb repressive complex 2 subunit)
- FASTKD5 (FASTK mitochondrial RNA regulator 5)
- FFAR2 (free fatty acid receptor 2)
- FRMPD4 (FERM and PDZ domain containing 4)
- GJB3 (gap junction protein beta 3)
- GNPAT (glyceronephosphate O-acyltransferase)
- HLA-DRA (major histocompatibility complex, class II, DR alpha)
- HSPG2 (heparan sulfate proteoglycan 2)
- HTR5A (5-hydroxytryptamine receptor 5A)
- ID3 (inhibitor of DNA binding 3)
- ID4 (inhibitor of DNA binding 4)
- IFNGR1 (interferon gamma receptor 1)
- IGFBP2 (insulin like growth factor binding protein 2)
- IKBKE (inhibitor of nuclear factor kappa B kinase subunit epsilon)
- IMPDH1 (inosine monophosphate dehydrogenase 1)
- INPP5D (inositol polyphosphate-5-phosphatase D)
- KCNA6 (potassium voltage-gated channel subfamily A member 6)
- KLHL20 (kelch like family member 20)
- KLK13 (kallikrein related peptidase 13)
- LOXL3 (lysyl oxidase like 3)
- MTMR2 (myotubularin related protein 2)
- NCAPD2 (non-SMC condensin I complex subunit D2)
- NOX1 (NADPH oxidase 1)
- NPAS2 (neuronal PAS domain protein 2)
- NPM1 (nucleophosmin 1)
- NPM3 (nucleophosmin/nucleoplasmin 3)
- NUP88 (nucleoporin 88)
- PRDM5 (PR/SET domain 5)
- PTPN2 (protein tyrosine phosphatase non-receptor type 2)
- RBM34 (RNA binding motif protein 34)
- RFC2 (replication factor C subunit 2)
- RPAIN (RPA interacting protein)
- RREB1 (ras responsive element binding protein 1)
- RTN3 (reticulon 3)
- TAF1D (TATA-box binding protein associated factor, RNA polymerase I subunit D)
- TAF4 (TATA-box binding protein associated factor 4)
- TAF6 (TATA-box binding protein associated factor 6)
- TBC1D1 (TBC1 domain family member 1)
- TCFL5 (transcription factor like 5)
- TPSB2 (tryptase beta 2)
- WFDC8 (WAP four-disulfide core domain 8)
- ZNF783 (zinc finger protein 783)
- ZNF787 (zinc finger protein 787)
- ZNF79 (zinc finger protein 79)
- ZNF839 (zinc finger protein 839)
- ZNHIT2 (zinc finger HIT-type containing 2)
- ZNHIT3 (zinc finger HIT-type containing 3)
- ZNHIT6 (zinc finger HIT-type containing 6)
- ZNRF4 (zinc and ring finger 4)
- ZP2 (zona pellucida glycoprotein 2)
- ZSCAN12 (zinc finger and SCAN domain containing 12)
- ZSCAN16 (zinc finger and SCAN domain containing 16)
- ZYX (zyxin)
- ZZEF1 (zinc finger ZZ-type and EF-hand domain containing 1)
